# GSK3A_KD_GDS4305_180_human_MOLM-14 myeloid leukemia cell line

Organism: Homo sapiens
Source: Harmonizome dataset GEO Signatures of Differentially Expressed Genes for Gene Perturbations
Set type: gene perturbation
Association: gene-gene associations by differential expression of gene A following perturbation of gene B
Measurement: gene expression by microarray

Increased expression (195):
H4C5, ARHGAP29, ZMAT3, INTS9, RNASE6, CALCOCO2, PLAAT1, LEFTY2, UBE2L6, IL17RA, SERPINI1, SERPINF1, KISS1, PDLIM4, OXCT2, NPY2R, IFNA5, SELENOP, PWP1, SCHIP1, GNG11, IFI16, PCK1, HIPK2, SOX4,
PDK4, PPEF1, ZNF33B, QPCT, AASDHPPT, ACSF2, BTN2A3P, NPDC1, ADA, KITLG, ARHGEF3, ADA2, KCTD12, CD86, ICAM3, H2BC12, GJA4, MPZL2, NQO1, VAMP2, CA12, PELI1, ADAMDEC1, PRDM4, GPNMB,
GLDC, SLC12A6, CAMK2B, BCR, HSD17B8, RPL6, ALOX5AP, MUC3A, FAT1, ABHD5, BAMBI, MAP4K1, NFATC1, KRT17, HSPA1B, H1-0, IL21, TPST1, FUCA1, DYNLRB1, HLF, WASF1, SCG5, CLDN17, MED28,
CABP2, SCMH1, NFAT5, TTC28, RRAD, SLC67A1, PITPNC1, DDR1, FOXL1, MFN2, IFT54, WASF3, TNNT1, ELF4, CALHM2, CLIC1P1, MANBA, EFHC1, NOP10, SH3GL3, FUT8, CYP39A1, ADCY8, CDKL1, XAB2,
SDC1, BAGE, TSPYL4, ZFP36L1, PNPLA2, H4C7, SORL1, RBM47, PDCD10, RAB8B, KIF3B, LRP1B, OAZ3, BNIP3L, LY96, SNED1, PLA2G10, KNL1, MPPED1, TMEM177, KIR2DL2, LIME1, ID4, ZNF117, TTC12,
RIPK1, POU2F2, CYFIP2, TMEM158, TCEAL2, TTC39A, CSDE1, MTTP, LPAR4, TDO2, SNF8, LILRB2, ARID5B, S1PR1, TMPRSS6, CALM1, AP3S1, TF, NDST2, SLC7A8, HOXC6, ELOB, CCNA1, CREBBP, RCBTB2,
TUBA1A, JAK2, COMMD9, SLC12A5, TRIP6, IL10RA, ENPP2, ATXN1, KIAA0319L, DNASE1L2, TSGA10, NPHS1, FBXL7, AJAP1, LOC440434, HMOX1, PROCR, CCDC81, CD36, FZD2, SMG7, VARS1, E2F2, CNKSR1, H2AC6,
CCDC87, MIR124-1HG, TREM2, PDGFC, SLC25A30, CDS2, TACO1, CYP1B1, TCEAL1, NCOA4, XPO6, SCGB1A1, FCGR2B, CYRIA, HSD17B10, LRRTM4, DENND1C, MMP2, STARD13, ST18

Decreased expression (283):
HGF, EGR1, SFRP5, PHGDH, CASZ1, POLQ, ETFB, PDPN, PRC1, CAPN15, TIPIN, CHST4, CNGA3, SULT1B1, GPBP1L1, CDCA3, CEP55, RNASEH2B, PXMP2, MFAP4, APOBEC3B, NCAPG2, SULF1, RALBP1, ERCC6L,
NUSAP1, TTK, EPHA7, CDT1, FAM111A, MED21, AMBN, HJURP, HAUS6, ZNF124, PKP4, CLEC11A, AGXT, CER1, CCNE1, RNASEH2A, ZNF157, TMEM50B, ZNF674, CCNA2, SNCB, DCAF11, TLCD3A, FOXA1, UNG,
PCGF3, BFAR, POLR2B, MCM4, KCTD9, SCUBE3, CENPM, GALNT12, CHEK1, NCAPD3, CD302, SETD1A, HUWE1, GINS1, ASPM, CYP3A7, EVI2A, TPM4, TUBB3, KIF2C, COA7, NEIL3, RPS21, MRPS31, IL1R2,
TERT, PRR16, TPX2, SPIB, HYAL1, PLK4, ESPL1, GRM6, MRPL46, CITED2, MYBL2, ALPG, CDHR5, RRM1, SLC22A7, MAD2L1, CCR4, BLM, NEDD4, SEC23IP, NGDN, PARD3, TRIM3, RRN3, RASGRP2,
CDKN3, RAD54L, EPHA3, CYP7B1, TMPO, CENPN, NET1, CD38, B3GALT2, NCAPH, ARHGAP11A, MGAT2, DHFR, PURG, TAS2R16, SF3B2, EXO1, SNPH, RFC5, CTNNAL1, MNS1, RAB11A, PBK, PRIM1, MCM5,
SEMG1, KCTD3, BARD1, CHAF1B, VPREB3, PAX1, GNAO1, COLGALT1, RABGEF1, TRIP13, NEK2, TNF, ASF1B, GPX7, FBXO5, MTMR7, DDB2, SV2B, RRM2, CPAP, GRB7, RPL39L, TAF2, SLC7A5, PARP2,
PRDM14, CCNE2, RANBP10, NSD2, GINS2, AP2S1, EZH2, DDN, FN3KRP, PGAP2, GSTA3, GTF2H3, RAD51, RFC3, KIF23, GMNN, PKMYT1, ACSL1, ORC1, OIP5, POLE2, FER, MSH2, SLTM, MPO,
USH1C, CBS, DTL, UBAC1, FANCI, MPDU1, RPA1, CDC25A, TK1, MATN3, USP7, SPAG1, CA2, GATM, MELK, KLF11, SKP2, PCLAF, PSMA1, MRPL15, IL2, KIR2DS4, TPT1, MT3, FEN1,
ATAD2, ZNF468, LZTFL1, MXD1, HMMR, OR7E47P, PEX6, CDC6, KIF11, PPP2CB, APBB1, GUCY1B2, RAD54B, DNMT1, RAD51AP1, AURKB, SMC2, KIRREL1, DONSON, P3H3, PRICKLE4, KCNIP4, RBBP8, ODAD2, NDUFC1,
CDK1, VIPR2, MCM6, SLC6A14, TUBB, SPC25, TOP3A, TRAF3IP2-AS1, MTHFD2, DPT, TRAPPC4, GEMIN2, PLS1, PSEN1, HEXIM1, STRN, PTGER3, DLGAP5, LUZP2, SORBS3, ECHDC1, STIL, MCM10, MCM2, RPL9,
KIF14, DNAJC9, CDK6, FANCG, CTH, MS4A4A, AUNIP, TBC1D4, PSAT1, UBFD1, PAICS, POLR2L, CCDC146, CDC45, ME2, XBP1, DKFZP434C153, PAQR4, S100P, MVK, KCNMB4, IDO1, CKS1B, PTPRD, CCDC28B,
MKI67, NCAPG, CASP8AP2, SUCLG2, LSM14A, MACROD1, TRPS1, MCM7

Study: GDS4305
Link: http://www.ncbi.nlm.nih.gov/geo/query/acc.cgi?acc=GDS4305
